# Alpelisib_NCI-H23

Organism: Homo sapiens
Source: Harmonizome dataset Tahoe Therapeutics Tahoe 100M Perturbation Atlas
Set type: drug perturbation
Association: gene-drug perturbation associations by differential expression of gene following drug perturbation
Measurement: gene expression by RNA-seq

Alpelisib perturbation in NCI-H23 cell line (Tahoe Therapeutics)

Increased expression (100):
AKAP12, HSP90AB1, GAPDH, YBX3, HNRNPA2B1, ITPR2, MCL1, GRAMD1B, THSD4, PDE4D, KTN1, HSP90AA1, HERC4, EIF4G3, IMMP2L, TPI1, EIF2AK2, DNAJC5, TPM3, EEF1A1, ERO1A, DNAJA1, PRKDC, DOCK5, SEMA3C,
TANC2, FMNL2, MDGA2, WWOX, IGF1R, CSGALNACT1, PCBP2, PDE10A, KRT18, PRKCE, FNDC3B, ENO1, TPM2, MACF1, CANX, IFI6, HSP90B1, ZSWIM6, HSPA8, EXOC4, AGAP1, BRD2, PTMA, SVIL, RIMS2,
RPS8, GOLGB1, HSPD1, ZCCHC7, VIM, HIVEP2, AFF3, APLP2, KCNMA1, ITGB1, ERC1, RPS3, SERBP1, MTHFD1L, ATP11A, HNRNPU, NHS, PITPNC1, HNRNPA1, YBX1, PDLIM5, EXT1, DST, SHANK2, TLN1,
ATXN1, EEF1G, AEBP2, HOMER1, USP34, BNIP3L, ADAR, AHNAK, TPM4, CUX1, SNRNP200, ERRFI1, P4HB, NFKBIA, PPP6R3, LRPPRC, LDHA, RERE, ITGA2, DSPP, ZFAND3, HMGA2, GBE1, PYGL, PPFIBP1

Decreased expression (100):
TXNRD1, TOP2A, TMSB10, RPL35A, CAPZA1, MKI67, EGR1, ARID2, KDM3A, PHIP, ARL6IP1, HSPA5, RTN4, ASPM, MIS18BP1, CEP95, SGO2, TMEM165, RBM25, NCAPD2, IGF2, MYL12A, EIF1, CDC27, STIL,
SPRED2, KLF7, PAN3, RUSC2, GPSM2, SLC25A36, ZNF292, DIAPH3, RNF169, HP1BP3, CIP2A, ANKRD12, MYL12B, TIGAR, RNF38, GATAD2B, RPL4, SINHCAF, G2E3, CALM2, CBX3, CCT4, WDR45B, PRR11, KIF18B,
NDC80, DLGAP5, CEP135, XPO1, PNISR, TPX2, BUB1, TOPBP1, SMC4, MELK, HIBADH, GARS1, EPN2, PPP3R1, CCNL1, CTTNBP2NL, KIF14, NUP153, CENPF, ZBTB35, GOLGA4, ANLN, MYSM1, RFX7, FBXO34,
AP3B1, TMPO, BRWD3, ZFAND6, ZC3H6, FTL, TUT4, NPEPPS, RBL1, MT1X, SRGAP1, ATXN2, KIF4A, ZFR, GAS2L3, ACBD6, CKAP2, WSB1, NABP1, KNL1, RNF121, DLG1, SCLT1, XRN1, SEC22A
